# antimycin A-2098

Organism: Homo sapiens
Source: Enrichr library Old CMAP
Set type: genes differentially expressed after treatment with a drug or compound
Resource: http://www.broadinstitute.org/cmap/

Up-regulated or higher (100):
- AAK1 (AP2 associated kinase 1)
- ACOX3 (acyl-CoA oxidase 3, pristanoyl)
- AGPAT4 (1-acylglycerol-3-phosphate O-acyltransferase 4)
- AKAP7 (A-kinase anchoring protein 7)
- ANGPTL4 (angiopoietin like 4)
- APOBEC3G (apolipoprotein B mRNA editing enzyme catalytic subunit 3G)
- ARHGAP22 (Rho GTPase activating protein 22)
- ARVCF (ARVCF delta catenin family member)
- ASIC1 (acid sensing ion channel subunit 1)
- BET1L (Bet1 golgi vesicular membrane trafficking protein like)
- CACNB3 (calcium voltage-gated channel auxiliary subunit beta 3)
- CCDC33 (coiled-coil domain containing 33)
- CDKN1C (cyclin dependent kinase inhibitor 1C)
- CSPP1 (centrosome and spindle pole associated protein 1)
- CYP1A2 (cytochrome P450 family 1 subfamily A member 2)
- DAGLA (diacylglycerol lipase alpha)
- DCAF13 (DDB1 and CUL4 associated factor 13)
- DDIT4 (DNA damage inducible transcript 4)
- DGCR11 (DiGeorge syndrome critical region gene 11)
- DHRS9 (dehydrogenase/reductase 9)
- DNAL4 (dynein axonemal light chain 4)
- ELOVL5 (ELOVL fatty acid elongase 5)
- FABP3 (fatty acid binding protein 3)
- GOLGA2 (golgin A2)
- GPRIN2 (G protein regulated inducer of neurite outgrowth 2)
- GTPBP1 (GTP binding protein 1)
- HDAC7 (histone deacetylase 7)
- HPGD (15-hydroxyprostaglandin dehydrogenase)
- HUWE1 (HECT, UBA and WWE domain containing E3 ubiquitin protein ligase 1)
- IDI2-AS1 (IDI2 antisense RNA 1)
- IGF2BP3 (insulin like growth factor 2 mRNA binding protein 3)
- IL15 (interleukin 15)
- ITGB4 (integrin subunit beta 4)
- KCNJ1 (potassium inwardly rectifying channel subfamily J member 1)
- KIF5C (kinesin family member 5C)
- KMT5A (lysine methyltransferase 5A)
- L3MBTL1 (L3MBTL histone methyl-lysine binding protein 1)
- LAMP1 (lysosome associated membrane protein 1)
- LHPP (phospholysine phosphohistidine inorganic pyrophosphate phosphatase)
- LOC729164
- LOX (lysyl oxidase)
- MAP3K12 (mitogen-activated protein kinase kinase kinase 12)
- MIIP (migration and invasion inhibitory protein)
- NEIL1 (nei like DNA glycosylase 1)
- NEK1 (NIMA related kinase 1)
- NEU3 (neuraminidase 3)
- NOS1 (nitric oxide synthase 1)
- OASL (2'-5'-oligoadenylate synthetase like)
- P2RY6 (pyrimidinergic receptor P2Y6)
- PDCD2 (programmed cell death 2)
- PDE4D (phosphodiesterase 4D)
- PPIL2 (peptidylprolyl isomerase like 2)
- PWAR5 (Prader Willi/Angelman region RNA 5)
- PXMP4 (peroxisomal membrane protein 4)
- RALGDS (ral guanine nucleotide dissociation stimulator)
- RBL2 (RB transcriptional corepressor like 2)
- REST (RE1 silencing transcription factor)
- RGS17 (regulator of G protein signaling 17)
- RPS4Y1 (ribosomal protein S4 Y-linked 1)
- RRAGD (Ras related GTP binding D)
- RREB1 (ras responsive element binding protein 1)
- RRN3P1 (RRN3 pseudogene 1)
- S100A3 (S100 calcium binding protein A3)
- SCD (stearoyl-CoA desaturase)
- SCD5 (stearoyl-CoA desaturase 5)
- SEMA4D (semaphorin 4D)
- SIGLEC8 (sialic acid binding Ig like lectin 8)
- SLC9A8 (solute carrier family 9 member A8)
- SNCG (synuclein gamma)
- SORBS2 (sorbin and SH3 domain containing 2)
- SPINK1 (serine peptidase inhibitor Kazal type 1)
- SPPL2B (signal peptide peptidase like 2B)
- SPRYD7 (SPRY domain containing 7)
- SSX1 (SSX family member 1)
- SSX3 (SSX family member 3)
- STXBP6 (syntaxin binding protein 6)
- SURF1 (SURF1 cytochrome c oxidase assembly factor)
- SYMPK (symplekin scaffold protein)
- SYNE1 (spectrin repeat containing nuclear envelope protein 1)
- TAF9B (TATA-box binding protein associated factor 9b)
- TFAP2C (transcription factor AP-2 gamma)
- THBD (thrombomodulin)
- THRAP3 (thyroid hormone receptor associated protein 3)
- TLE3 (TLE family member 3, transcriptional corepressor)
- TNIK (TRAF2 and NCK interacting kinase)
- TRO (trophinin)
- TTC12 (tetratricopeptide repeat domain 12)
- TUBA3C (tubulin alpha 3c)
- UNC5B (unc-5 netrin receptor B)
- URB1 (URB1 ribosome biogenesis factor)
- VAC14 (VAC14 component of PIKFYVE complex)
- VCX2 (variable charge X-linked 2)
- WDR1 (WD repeat domain 1)
- WDR59 (WD repeat domain 59)
- YPEL1 (yippee like 1)
- ZC2HC1C (zinc finger C2HC-type containing 1C)
- ZC3H7B (zinc finger CCCH-type containing 7B)
- ZHX3 (zinc fingers and homeoboxes 3)
- ZMYM2 (zinc finger MYM-type containing 2)
- ZNF702P (zinc finger protein 702, pseudogene)

Down-regulated or lower (100):
RUSC2, ABTB2, PITPNM1, CNNM4, HDAC4, CYP1A1, CD70, KRT16, RGP1, PLD2, KAT2B, PPBP, BCL9, METTL25B, LYPD1, F2R, RASSF1, SLC22A4, ZNF215, ZNF862, PEX12, ORAI3, DHRS3, MXD3, ZDHHC24,
LHX6, PCYT2, GPATCH1, DCLRE1A, RGL2, KRT86, INF2, CXCL3, ST6GALNAC5, PTGS2, C10orf88, TBC1D19, PLA2G15, LINS1, EDN1, POLR1F, ZNF254, USP5, CLDN14, RIPPLY3, ZNF408, MPP3, SCAMP5, ECM1, GPR39,
DYNC1I1, MOSPD3, HIRA, EHD3, TMEM183A, PLD3, VAMP2, STRN4, ADAMTS3, LGR4, PLK2, TRAPPC2, PAQR3, LMNB2, TGS1, LIAS, ETAA1, KIAA1549L, NR3C2, COBL, RINT1, FBXL7, NUBP2, KLC2, ZBTB10,
RPP25, KATNIP, KIF20A, RCBTB2, SPEG, IL24, DDX54, FKBP10, SMG9, GJC1, ZNF551, CA5BP1, CLK1, REPS2, MOXD1, SNHG3, BGLAP, MAST3, GNL1, MYO1D, PTCD1, TMEM156, CFD, ZDHHC14, WNT10B
